BRD-K51377689_-666_HA1E_6.0_h_10.0_um
Homo sapiens, Harmonizome dataset LINCS L1000 CMAP Signatures of Differentially Expressed Genes for Small Molecules

Set type: small molecule perturbation
Association: gene-small molecule associations by differential expression of gene following small molecule perturbation
Measurement: gene expression by L1000 assay

Increased expression (46):
1060P11.3, AKR1B10, AKR1C1, AKR1C3, ALDH1A1, ALDH3A1, BLVRB, CA12, CFI, DNAJB1, DNAJC12, ELL2, EXOSC4, FAM30A, G6PD, GCLC, GCLM, GUCY1B1, HMOX1, HSPA1A, HSPA2, LOC100505650, MAP7, ME1, NAMPT,
NDRG2, PLA2G2A, PTN, PTP4A1, RAD23B, RGS2, RNASE1, SCG5, SEL1L3, SELENOP, SERPINI1, SLC15A2, SLC52A2, SLC7A8, SPINK2, SRC, TCEAL9, TKT, TPD52, TXNRD1, UGDH

Decreased expression (34):
- TNS1 (tensin 1)
- MAGEA12 (MAGE family member A12)
- TRIM29 (tripartite motif containing 29)
- ANXA3 (annexin A3)
- IL7R (interleukin 7 receptor)
- CYP3A5 (cytochrome P450 family 3 subfamily A member 5)
- KRT7 (keratin 7)
- TYRP1 (tyrosinase related protein 1)
- HES1 (hes family bHLH transcription factor 1)
- CEACAM6 (CEA cell adhesion molecule 6)
- CFD (complement factor D)
- DHRS2 (dehydrogenase/reductase 2)
- MAGEA3 (MAGE family member A3)
- ASS1 (argininosuccinate synthase 1)
- TOB1 (transducer of ERBB2, 1)
- GNAQ (G protein subunit alpha q)
- TGFBR2 (transforming growth factor beta receptor 2)
- KRT14 (keratin 14)
- MFAP5 (microfibril associated protein 5)
- CITED2 (Cbp/p300 interacting transactivator with ED-rich tail 2)
- CCN3 (cellular communication network factor 3)
- TACSTD2 (tumor associated calcium signal transducer 2)
- GREM1 (gremlin 1, DAN family BMP antagonist)
- DPYSL2 (dihydropyrimidinase like 2)
- GAS6 (growth arrest specific 6)
- PRRG1 (proline rich and Gla domain 1)
- EMP1 (epithelial membrane protein 1)
- ADIRF (adipogenesis regulatory factor)
- LYZ (lysozyme)
- AKT3 (AKT serine/threonine kinase 3)
- AQP3 (aquaporin 3 (Gill blood group))
- NT5E (5'-nucleotidase ecto)
- IKZF1 (IKAROS family zinc finger 1)
- COL11A1 (collagen type XI alpha 1 chain)
